# LJP008 HA1E 24H-CX-5461-0.37

Organism: Homo sapiens
Source: Enrichr library LINCS L1000 Chem Pert
Set type: genes differentially expressed after treatment with a drug or compound
Resource: https://clue.io/

Up-regulated or higher (42):
ADIRF, ALB, CALM3, CEACAM7, CENPU, CORO1A, CTSK, DEFB1, ERBB2, ESR1, FAIM, FGG, FOSB, GAGE3, HPRT1, HTRA1, IFI27, JCHAIN, KLK10, KLK11, KRT23, LCN2, MAGEA3, MAGEA6, NXN,
OLFM4, ORM1, PDGFRA, PEG10, PLIN2, PLPP3, RGCC, S100P, SCGB2A2, SERPINA3, SORL1, SPON2, SRGN, TFRC, THBS2, TMEM45A, XIST

Down-regulated or lower (23):
PIH1D1 IGF2BP3 TSPAN8 DNPH1 ETV5 CHST2 CPVL HDDC2 MAP7 TNFSF10 GALNT3 SPRY2 DKK1 PDGFA KBTBD11 NTRK2 RGS10 STC1 REEP5 PDLIM5 SLC4A4 G3BP1 TIMM9
